Gene list: LJP005 SKBR3 24H-radicicol-3.33
Species: Homo sapiens
Database: Enrichr library LINCS L1000 Chem Pert
Set type: genes differentially expressed after treatment with a drug or compound
Resource: https://clue.io/

Up-regulated or higher (133):
GLIPR1 OSER1 BRD2 NPC2 CA2 HSPA8 IST1 CBR3 ATP6V0E1 ZNF91 SOD1 GABARAPL1 HMGN3 GCLC NOTCH2NLA ANKMY2 ARAP2 PTPN13 SEC62 PLIN2 ELF5 DENND1B ACSL1 EGF TIMP3
TCN1 TCEAL9 VEGFA UBXN7 RBPJ C1orf54 MFAP3L BAG3 EMC3 COL4A5 EPHX1 PIR CTSB TSPAN13 IDI1 AKR1B10 FKBP14 MSX2 CDH1 HMOX1 TMT1A NQO1 SECISBP2L PKM ERP29
BEX3 DKK1 SLIT2 COL4A3 FGFR2 MAFB RLF DST NUCB2 MAP1LC3B TOMM34 STK26 RCN1 ZNF292 ABHD4 CALR AKR1C2 AKR1C3 CD163 GCLM UGDH RABEP2 RRBP1 BHMT2 LBR
TMEM45A BNIP3 DNAJB1 ADGRG2 JMJD6 PRDX2 LAPTM4B FXR1 ALDOC FTH1 MSMO1 HSD17B7 UCHL1 AKR1C1 PCGF1 TNPO1 IFRD1 FBXO7 SDCBP HSPD1 MYO5A KEAP1 PFDN4 ARL6IP1 HSPA6
G6PD CYP4F3 SERPINH1 TMEM41B PFN2 LBH SLC5A3 TDO2 CLDN8 KDM3A ZSCAN31 FAM13B NCOA3 MICB FOLR1 HSPB8 PRG2 PLK1 CHORDC1 FOXJ3 AURKA NR0B1 SQSTM1 HSPH1 ME1
HMGCS1 PCDH9 ADM QPRT UFM1 DNAJB2 SUCO EMP3

Down-regulated or lower (144):
- F2RL1 (F2R like trypsin receptor 1)
- DES (desmin)
- VTCN1 (V-set domain containing T cell activation inhibitor 1)
- SOD2 (superoxide dismutase 2)
- FILIP1L (filamin A interacting protein 1 like)
- MMD (monocyte to macrophage differentiation associated)
- SULF1 (sulfatase 1)
- SORL1 (sortilin related receptor 1)
- ASRGL1 (asparaginase and isoaspartyl peptidase 1)
- MYB (MYB proto-oncogene, transcription factor)
- LAGE3 (L antigen family member 3)
- LRRC17 (leucine rich repeat containing 17)
- FHL1 (four and a half LIM domains 1)
- ATP5F1D (ATP synthase F1 subunit delta)
- CILP (cartilage intermediate layer protein)
- PSMB9 (proteasome 20S subunit beta 9)
- PALLD (palladin, cytoskeletal associated protein)
- AKAP1 (A-kinase anchoring protein 1)
- NREP (neuronal regeneration related protein)
- CCL5 (C-C motif chemokine ligand 5)
- CDC45 (cell division cycle 45)
- RTN1 (reticulon 1)
- PNP (purine nucleoside phosphorylase)
- C3 (complement C3)
- ECI1 (enoyl-CoA delta isomerase 1)
- MARCKSL1 (MARCKS like 1)
- NRN1 (neuritin 1)
- ZFPM2 (zinc finger protein, FOG family member 2)
- ILK (integrin linked kinase)
- DPYSL3 (dihydropyrimidinase like 3)
- CNN1 (calponin 1)
- IGFBP5 (insulin like growth factor binding protein 5)
- TMOD1 (tropomodulin 1)
- INHBB (inhibin subunit beta B)
- PXMP2 (peroxisomal membrane protein 2)
- TPM1 (tropomyosin 1)
- PSIP1 (PC4 and SRSF1 interacting protein 1)
- CHGB (chromogranin B)
- FABP5 (fatty acid binding protein 5)
- LRIG1 (leucine rich repeats and immunoglobulin like domains 1)
- ACADM (acyl-CoA dehydrogenase medium chain)
- NECTIN3 (nectin cell adhesion molecule 3)
- SYNGR3 (synaptogyrin 3)
- FXYD6 (FXYD domain containing ion transport regulator 6)
- PCK1 (phosphoenolpyruvate carboxykinase 1)
- DEPP1 (DEPP autophagy regulator 1)
- ACTG2 (actin gamma 2, smooth muscle)
- AKR7A2 (aldo-keto reductase family 7 member A2)
- PAFAH1B3 (platelet activating factor acetylhydrolase 1b catalytic subunit 3)
- ELF3 (E74 like ETS transcription factor 3)
- CAMK2N1 (calcium/calmodulin dependent protein kinase II inhibitor 1)
- NBL1 (NBL1, DAN family BMP antagonist)
- CCL2 (C-C motif chemokine ligand 2)
- TFDP1 (transcription factor Dp-1)
- COMP (cartilage oligomeric matrix protein)
- CPE (carboxypeptidase E)
- ATP2A3 (ATPase sarcoplasmic/endoplasmic reticulum Ca2+ transporting 3)
- IL32 (interleukin 32)
- PEG3 (paternally expressed 3)
- TWF2 (twinfilin actin binding protein 2)
- POLE2 (DNA polymerase epsilon 2, accessory subunit)
- EMP1 (epithelial membrane protein 1)
- PLAT (plasminogen activator, tissue type)
- SPON1 (spondin 1)
- PRKCD (protein kinase C delta)
- KCTD12 (potassium channel tetramerization domain containing 12)
- HLF (HLF transcription factor, PAR bZIP family member)
- MT2A (metallothionein 2A)
- PRSS2 (serine protease 2)
- AKAP12 (A-kinase anchoring protein 12)
- SOX9 (SRY-box transcription factor 9)
- SRM (spermidine synthase)
- AREG (amphiregulin)
- CORO1A (coronin 1A)
- EML3 (EMAP like 3)
- IFRD2 (interferon related developmental regulator 2)
- NMU (neuromedin U)
- IER3 (immediate early response 3)
- NELL2 (neural EGFL like 2)
- NEDD9 (neural precursor cell expressed, developmentally down-regulated 9)
- CSTA (cystatin A)
- CFD (complement factor D)
- TKTL1 (transketolase like 1)
- LMCD1 (LIM and cysteine rich domains 1)
- SLC4A4 (solute carrier family 4 member 4)
- PAQR4 (progestin and adipoQ receptor family member 4)
- ACTN1 (actinin alpha 1)
- CD93 (CD93 molecule)
- PTGS1 (prostaglandin-endoperoxide synthase 1)
- COL8A2 (collagen type VIII alpha 2 chain)
- HES1 (hes family bHLH transcription factor 1)
- GPD1L (glycerol-3-phosphate dehydrogenase 1 like)
- RAB31 (RAB31, member RAS oncogene family)
- CCN2 (cellular communication network factor 2)
- LYZ (lysozyme)
- DENND2D (DENN domain containing 2D)
- IL1R1 (interleukin 1 receptor type 1)
- SERPINE1 (serpin family E member 1)
- CXCL10 (C-X-C motif chemokine ligand 10)
- PDE4B (phosphodiesterase 4B)
- IFITM3 (interferon induced transmembrane protein 3)
- TAP1 (transporter 1, ATP binding cassette subfamily B member)
- TPM2 (tropomyosin 2)
- SYBU (syntabulin)
- ARHGDIB (Rho GDP dissociation inhibitor beta)
- CAD (carbamoyl-phosphate synthetase 2, aspartate transcarbamylase, and dihydroorotase)
- MYC (MYC proto-oncogene, bHLH transcription factor)
- EGR3 (early growth response 3)
- NNMT (nicotinamide N-methyltransferase)
- JAG1 (jagged canonical Notch ligand 1)
- PLN (phospholamban)
- COL10A1 (collagen type X alpha 1 chain)
- PXDN (peroxidasin)
- FAM216A (family with sequence similarity 216 member A)
- MYH11 (myosin heavy chain 11)
- CIRBP (cold inducible RNA binding protein)
- APEH (acylaminoacyl-peptide hydrolase)
- MUC1 (mucin 1, cell surface associated)
- PYCR1 (pyrroline-5-carboxylate reductase 1)
- IPO4 (importin 4)
- AKR7A3 (aldo-keto reductase family 7 member A3)
- RCAN1 (regulator of calcineurin 1)
- TFPI2 (tissue factor pathway inhibitor 2)
- AMIGO2 (adhesion molecule with Ig like domain 2)
- KLF9 (KLF transcription factor 9)
- CLDN3 (claudin 3)
- KLK10 (kallikrein related peptidase 10)
- MUC16 (mucin 16, cell surface associated)
- FOXG1 (forkhead box G1)
- INHBA (inhibin subunit beta A)
- DUSP4 (dual specificity phosphatase 4)
- MCF2L (MCF.2 cell line derived transforming sequence like)
- ST6GALNAC5 (ST6 N-acetylgalactosaminide alpha-2,6-sialyltransferase 5)
- PTGS2 (prostaglandin-endoperoxide synthase 2)
- RARRES2 (retinoic acid receptor responder 2)
- NFKBIA (NFKB inhibitor alpha)
- TM4SF1 (transmembrane 4 L six family member 1)
- BHLHE41 (basic helix-loop-helix family member e41)
- SCG2 (secretogranin II)
- THBS2 (thrombospondin 2)
- IMPDH2 (inosine monophosphate dehydrogenase 2)
- PDGFRA (platelet derived growth factor receptor alpha)
- SOX4 (SRY-box transcription factor 4)
- TOX (thymocyte selection associated high mobility group box)
